Organism: Homo sapiens
Source: CM4AI KOLF21J CRISPRi Gene Perturbation Atlas, Harmonizome

Up-regulated genes (214):
SPANXC, AANAT, HIC1, ANXA2R, ELAPOR1, RHEX, OSTN, GPR179, HPCAL4, LGI1, ATP1A2, PLCXD3, CDH15, GPR21, TMEM72, FSHR, PADI1, NANOS2, GRAMD2B, LIMS3, SIGLEC5, CFAP52, CYP4F8, TRPM8, VDAC2,
GNRHR, GLRX5, OR52E4, MYL10, FPR2, TRPV3, QNG1, OR51B5, CFAP99, ODAPH, SLC10A6, C10orf53, F10, CSTA, CRYBA1, ADAP1, ELP4, GUCY1B1, WEE2, LY6G6D, OR2L2, PRRT1B, TADA1, SIX6, C2CD4D,
RGS12, ACOT2, IGFL2, DMRTC1B, MB, ESPNL, SCNN1G, ADAMTSL5, OR8A1, MORC1, NEK2, PCDHA13, C1QTNF9B, FRK, CACUL1, CPB2, PDF, TNFRSF19, TFEC, SCNN1B, LGALS2, SPIN2A, OR52E5, DPPA3, CYP2D6,
ACP4, SLC51B, ANKLE1, UGT2A1, LOC124903372, LRIT1, ADRA1B, TSPAN5, OIT3, PTH1R, CFAP74, UQCC6, ATOH7, RAB5A, OR52E8, PCDHGB4, CEACAM20, SMPD1, PTGDR, ARSH, SCAF1, SIDT1, CDSN, MSANTD5, WASHC2A,
DMRT1, MYO16, NFAM1, SGCA, NOX4, CCDC51, MRLN, TBX1, NLRP1, SMYD1, PEX1, PPP1R1A, PSMA8, DYNLRB2, HMGCLL1, IL40, KIAA2012, MOSMO, SLC25A4, CCDC185, HTRA4, MYO7B, IQCF1, FLACC1, TLDC2,
INHBB, ZNF782, DYDC1, PYM1, BHLHA9, B3GNT5, ARR3, SPDYE6, HTD2, PCDHGB3, GASK1B, C5AR2, CFAP141, HDC, KCNE4, AKR7A3, SLC6A18, CCR6, BRF1, KCNA1, TUBB1, ATRAID, ATF6B, ACOT12, NPPC,
RPS6KA3, S100A3, DDX53, BCL7B, ABCD2, SLC38A11, ERVV-1, MOV10L1, GATA1, EDDM3A, VN1R5, CLEC5A, CIB1, TNFSF13, IRAG2, MCHR2, SCN3A, PRAC2, ART4, AQP10, H2BC1, GTPBP10, TPBGL, RPL21, LMX1B,
HTR6, SAMD7, NIPAL4, FAM187B, APOL3, VSIG2, SP140, CLEC4D, CHRFAM7A, CCDC190, KAZALD1, CBLN3, ADGRL1, SCML4, H3-5, CLIP4, APOA2, FOXA2, GDPD3, SLC6A3, MOGAT3, DENND5A, FZD1, LRRC72, ST18,
IQCM, OR52N4, TSEN54, ERVFRD-1, BRICD5, NFIX, DES, AGT, EFCAB3, SLC2A7, RNF34, OR51M1, PRR35, GRM1

Silenced gene: NRN1L
